# RS-16566

Organism: Homo sapiens
Source: Enrichr library LINCS L1000 Chem Pert Consensus Sigs
Set type: genes differentially expressed after treatment with a drug or compound
Resource: https://maayanlab.cloud/sigcom-lincs/#/Download

Up-regulated or higher (242):
AADAC, ACSL1, ACSM3, ADA, ADAMTS1, ADGRA3, ADGRL2, AFP, AGPAT5, AHNAK2, AHSG, AK1, ALDH1A1, ALDH1A2, AMIGO2, ANKRD49, ANPEP, ANXA3, APBB2, APOA1, APOA2, APOB, ARCN1, ARF1, ARG1,
ARHGAP29, ARHGEF4, ARL5A, ASAP2, ASNSD1, ASRGL1, AZGP1, BASP1, BMI1, BTBD3, C2CD2, CALML5, CAPN2, CCL2, CCL8, CCNE1, CD200, CD36, CDH1, CDS1, CDSN, CENPE, CERS4, CETN2, CGA,
CLCA2, CLDN3, COBLL1, COLEC12, CSRP1, CST3, CST6, CSTB, CTNNAL1, CTSV, CYCS, DAAM1, DDX39A, DEFB1, DEGS1, DKC1, DLX2, DNAJA3, DPP4, DSC1, DSC3, DSG1, DYNC1H1, EFNB2, ENG,
EPB41L4B, EREG, ERG, F2RL1, FABP5, FAM3C, FCN1, FLG, FSD1, FUS, FZD6, GAB2, GABRE, GALNT3, GATA6, GDF15, GLO1, GPR37, GRAMD1C, GUCY1A1, HBB, HEBP2, HLA-DQA1, HNRNPH1, HOXB2,
HOXB6, HYOU1, IARS2, IDH2, IDS, IFI30, IFRD2, IFT57, IGFBP2, IL1R1, IL1RN, IMPA2, IRAK1, ISOC1, ITGA5, ITGAE, ITGAV, ITPRID2, JUND, KAZN, KCNN4, KLK10, KLK11, KLK5, KLK6,
KLK7, KLK8, KRT10, KRT16, KRT2, KRT23, LAMP5, LDOC1, LEPR, LGR5, LRIG1, LYZ, MEIS1, MEOX2, MOK, MPP1, MRPL3, MSL1, MSX1, MTDH, MTUS1, MYO6, MYRF, NGRN, NID1,
NPY, NRIP3, NRP1, NTS, OAT, ODC1, PALMD, PBX3, PCBP1, PERP, PI3, PLAC8, PLOD2, POF1B, POLR2I, PPL, PROM1, PRPF8, PRSS3, PRSS8, PSIP1, PSTPIP2, PTGER3, PWP1, RAPGEF5,
RBP1, REEP1, REXO2, RNF167, RPIA, RRBP1, S100A6, SC5D, SCAND1, SCEL, SCGB2A1, SDC2, SEC24D, SERPINB2, SERPIND1, SF3B1, SFRP1, SGMS1, SH3BP4, SH3YL1, SLC25A14, SLC35A3, SMC1A, SMPDL3A, SORL1,
SOX11, SOX9, SPATS2L, SPEN, SPON1, SQLE, SRC, SRP9, SRPX, SRSF11, SRSF7, SST, ST6GAL1, STK26, STUB1, SUN1, TACSTD2, TARDBP, TARP, TJP2, TM4SF1, TMEM231, TMOD1, TMSB15A, TPPP3,
TRAPPC8, TSPAN5, TSPAN8, TSPYL5, TUBB6, UBE2E3, UBXN4, UQCRFS1, USP7, VAMP7, VLDLR, VPS28, VTCN1, YWHAQ, ZBBX, ZDHHC11, ZNF706

Down-regulated or lower (249):
ID1, ACTA2, LPXN, DUSP2, KRT5, SEC14L1, ARHGEF40, A2M, RGCC, SPINK4, FTO, RASSF2, EIF1AY, ZMYM2, TIMP3, CIRBP, HLA-F, CYTL1, TXNIP, CHMP4A, ZNF331, ITM2A, PTCH1, IGFBP4, MAFF,
CRYAB, SPINK1, BRINP1, PLEKHM1, TFPI2, TP63, NEDD9, PCCA, FYB1, FGG, HERPUD1, CRELD2, CAPN6, SOD2, TXLNA, ZBTB20, IRS2, RTN2, NMRK1, PTGDS, REL, CCDC69, PIM2, DDX3Y, PFKFB3,
CLCA1, BPIFA1, ITGB3BP, CSNK1E, JCHAIN, ECM1, ADGRG2, KRT13, FTH1, YTHDF1, G3BP1, FADS1, MUC4, MXRA7, IL6R, SEMA5A, TPBG, SGCE, PDE4D, IPO13, MAN1C1, TAPBPL, PRKCQ, PSMB9, NOTCH2NLA,
CD9, ITM2C, AQP3, CXCL6, GALNT14, TMEM184B, KDM5D, CFH, NR4A3, PIK3CA, ABHD4, PER1, IFT27, SERPINF1, CXCL14, CYTIP, HLA-B, CTSS, JOSD1, PIN1, RBM34, GZMK, TENT5C, REEP5, CYP4B1,
IFI27, TRIM38, TUBB2B, PQBP1, KCNJ16, OLFM4, MT1X, C3, JMJD6, TGIF1, AKR1C3, TGFBR2, BEX3, FBLN1, SEL1L3, SNAI2, BIRC3, SLC1A5, LGALS3BP, EIF5, APOL2, TM6SF1, EYA1, PURA, KLRB1,
ZBTB16, WFDC1, CXCL9, DDIT4, MME, HOXC10, RARRES2, CDK4, APOD, MNAT1, PCK2, CCND2, CIAO3, TMEM47, MUC5B, PRKACB, TBC1D2B, ARHGEF6, SLC2A3, S100A2, SIK1, TPST2, FOSL2, FCGBP, FKBP11,
TOB1, PCSK1N, PTPRCAP, CXCL13, ALDH5A1, NR4A2, MT3, PDGFD, LPAR1, SORBS2, WDR7, GBP2, RPS4Y1, KRT20, PTN, ADD3, PRDX4, PPP1R16B, DNAJC12, DAB2, RIDA, PADI2, DPYSL2, MAP2K6, NTRK2,
KCNJ2, GREM1, MRPS2, OSTF1, RASSF4, PDGFC, PNMA8A, SERPINB6, TMT1A, GTPBP8, ECPAS, IFITM1, FGFR1, VWA5A, GLUL, KLHDC2, PLEKHA5, CTSK, AKIRIN1, CXCL12, SPARC, PIK3R1, C1S, CHGB, L1TD1,
CHN1, ASPN, TOX, SUPT3H, CYP27B1, VWA8, COL11A1, NES, NPIPB3, SGK1, MXRA5, NRCAM, LRP4, GGH, KRT19, CREBL2, GTPBP1, SCD, KLF9, MT1F, NEDD4L, TST, ACSL5, COL4A2, KRT8,
ADIRF, EPHB2, FGA, MZB1, STX7, ATP1A2, USP9Y, GPM6B, ETHE1, PTGER4, NDRG2, EDN3, TSC22D3, RGS1, ATP6V1D, DNAJB9, KIF5C, C1R, POU2AF1, HLA-C, SLC2A5, PKM, NUAK1, MITF
